CPC006 PC3 24H-ym-155-0.31
Homo sapiens, Enrichr library LINCS L1000 Chem Pert

Set type: genes differentially expressed after treatment with a drug or compound
Resource: https://clue.io/

Up-regulated or higher (159):
ASAH1, SLC5A6, ESR1, CCDC91, DDX18, ITGA1, ITGB6, CAPRIN2, MARS1, COPZ2, C11orf71, ADAMTS7, ZNF821, YME1L1, ASCL1, IER3, HSPG2, CEP104, ZNF83, AK2, ZNF668, PHKB, H2BC4, THBD, NPEPL1,
PPIA, UGCG, GNG5, FNDC4, NR4A3, ZWILCH, WFDC8, TBC1D1, NOX1, JUN, SMNDC1, RGS9, RPA1, CNOT3, HSPA14, CCDC59, DNAI2, TGM2, TBC1D19, HUS1, JPT2, KIAA0485, FUT2, OAT, ZNF91,
MIER2, TM6SF1, CCND2, TNK2, VIPAS39, RAF1, ITPR1, PIGC, UBQLN2, APOE, TCF12, KCND3, FOXC2, CAPN10, KCNQ2, ATP2A3, PIH1D1, CHD8, PPFIBP2, ATP1A1, REEP4, CEP72, IDUA, AFF1, ITGB3,
ITGB5, PITPNM1, COX7C, DICER1, CACNG5, DGCR11, PTPRF, TMEM165, CCDC25, RAD50, GPR22, DCAF11, PTPN22, CLDN7, PNP, ZNF862, CALCRL, ARL2BP, TCP10L, PWP1, ECEL1, IFI44L, TAF1A, ARID5B, HNF4G,
HUNK, ALDH18A1, HSPA1L, GINS3, NRP2, CACNG4, CAST, POLR2I, GTF2E2, CDK10, INTS9, NPHP1, CXCR5, UCP3, PDK3, ST8SIA3, NRXN2, TAFAZZIN, APOOL, PEG10, CHAC1, PRCP, WSB1, DMP1, C1orf116,
KHSRP, TAF4, HSP90B1, EPHX2, TM9SF1, LAP3, NFATC4, PTPN21, IER3IP1, NPTN, TSKU, KAZALD1, IBTK, IL22RA1, CACNA1I, ELF5, ARL8B, SYK, LUM, DOCK9, KLHL35, RREB1, ARMC1, NCR1, CLCNKB,
TG, CALU, ATP5F1D, IGHM, AASS, NPHP4, HOMER2, LAMA4, CCL18

Down-regulated or lower (260):
DAZAP2, FERMT2, ATF6, FAF1, EEIG1, CCND3, CYP3A43, FOXN1, CTTN, DOCK6, CDK6, EDNRB, HDLBP, ANKRD36BP2, MIF, CST5, AICDA, PIK3R4, HRC, HESX1, FRS2, CDKN1C, CTR9, FGF12, TMCO1,
CHN2, DNAJB1, CCT3, DAZAP1, BHLHE40, DLEU1, AVPR1A, HBS1L, HOXD10, ANKMY1, ALDOB, FOXD3, SKIC8, CMKLR1, CTSD, USP14, PLCB3, FBXO38, FBXW4, GPER1, HMG20B, CGREF1, CCNF, ACAT1, FH,
JMJD6, MYRF, BARD1, C1GALT1, FER, HOXD11, CPNE1, ADGRB3, APC, CASKIN2, FOXO4, DENR, FBXW12, CYP2B6, RECK, CTSK, EMC8, ADCK2, ZSCAN16, APEH, RUVBL1, HCN2, ZZEF1, AMACR, COG7,
TEX264, FCER2, CACNB1, DCAF16, ELP5, H2BC8, CXCL5, CALD1, RAB21, CLN5, CTNNBIP1, CREBZF, DIAPH1, DAP, CLINT1, CCDC28B, HSD17B12, GALNT1, ADRA1A, COL1A1, EDEM2, STAT5B, BCL2L1, CCDC47, EMP1,
ABCD1, AKAP8, CUL4A, CCL19, GEMIN4, GGA1, LYN, CCDC22, ZNF500, CPNE6, KRT8P12, EBP, CTSH, TASL, CUL9, ATF4, ADAMTS1, FBXO9, DCTN5, NRG1, CSTF1, FCGBP, IGF2R, MYO10, BLOC1S1,
ATF7IP, CREBBP, IPO13, SGCB, ADCY3, QTMAN, TFDP1, EGFR, DCTN4, ADK, EIF5, ANKRD12, GAL, COL4A5, PCM1, GAA, CTBP2, PHGDH, KPNA6, ALDH6A1, DPP4, FAM174B, BRF1, COL18A1, COX5A,
FAM53B, CYP2C9, BMS1, FAR2, DAB1, CLEC4A, BUB3, FUT9, RLBP1, FDFT1, DDX18, CASP10, DAAM2, EPOR, CENPM, CHD3, DAPK3, CCDC33, ZSCAN12, ADGB, DEPDC1, LINC01558, CD86, ZNF329, CYLD,
G3BP1, DCN, CD68, PPARG, GABRR2, CPM, SINHCAF, GPR88, BCLAF1, ACTG1, CD81, AK2, CX3CR1, GNAT1, TSR3, ADAR, SQSTM1, CUL3, LYRM1, DIAPH2, HDAC3, MAPKAPK2, DEPDC5, CD48, NUS1P3,
TSPAN3, DCAF7, KIF14, DCAF8, AURKA, GAP43, TP53BP1, ACP1, UTP25, GPATCH3, WDTC1, API5, ATP5MG, ZNF573, SUPV3L1, FLAD1, VAPB, ACVRL1, BABAM2, GFPT1, ATIC, CSN2, HARS1, COPB2, ZNF274,
NGRN, AMBN, CLCN4, GPR18, CLXN, DAPP1, CARD10, ZYX, TRIM2, BIRC2, EVA1B, AGGF1, BASP1, DACT1, PIN1, DDX3X, CASP2, EXO5, TMEM74B, CCDC85C, KCNMA1, CSF2RA, DBI, GDPD5, CPSF1,
MARCKS, LYRM9, GLB1L, EDAR, ARHGEF12, CAT, CD8A, GABRP, C11orf24, AGAP2
